Organism: Homo sapiens
Source: Enrichr library LINCS L1000 Chem Pert
Set type: genes differentially expressed after treatment with a drug or compound
Resource: https://clue.io/

Up-regulated or higher (87):
- CAPN10 (calpain 10)
- HSPH1 (heat shock protein family H (Hsp110) member 1)
- RASGRF1 (Ras protein specific guanine nucleotide releasing factor 1)
- MBNL1 (muscleblind like splicing regulator 1)
- DAG1 (dystroglycan 1)
- RETREG2 (reticulophagy regulator family member 2)
- GAPDH (glyceraldehyde-3-phosphate dehydrogenase)
- LSM14A (LSM14A mRNA processing body assembly factor)
- SORBS3 (sorbin and SH3 domain containing 3)
- IGHM (immunoglobulin heavy constant mu)
- CYTH1 (cytohesin 1)
- ADH5 (alcohol dehydrogenase 5 (class III), chi polypeptide)
- ARHGEF3 (Rho guanine nucleotide exchange factor 3)
- ZNF586 (zinc finger protein 586)
- BCL11A (BCL11 transcription factor A)
- CD84 (CD84 molecule)
- ITGA2B (integrin subunit alpha 2b)
- HLF (HLF transcription factor, PAR bZIP family member)
- DHRS2 (dehydrogenase/reductase 2)
- ICAM1 (intercellular adhesion molecule 1)
- BTG3 (BTG anti-proliferation factor 3)
- ATP11B (ATPase phospholipid transporting 11B (putative))
- PSMD9 (proteasome 26S subunit, non-ATPase 9)
- MARS1 (methionyl-tRNA synthetase 1)
- BCAT1 (branched chain amino acid transaminase 1)
- DNAJC4 (DnaJ heat shock protein family (Hsp40) member C4)
- DCTN5 (dynactin subunit 5)
- BAG4 (BAG cochaperone 4)
- CAPRIN1 (cell cycle associated protein 1)
- ATP2B2 (ATPase plasma membrane Ca2+ transporting 2)
- SMYD3 (SET and MYND domain containing 3)
- ARHGAP28 (Rho GTPase activating protein 28)
- NCK2 (NCK adaptor protein 2)
- FZD1 (frizzled class receptor 1)
- IL16 (interleukin 16)
- BBX (BBX high mobility group box domain containing)
- CPS1 (carbamoyl-phosphate synthase 1)
- GAR1 (GAR1 ribonucleoprotein)
- PTK2B (protein tyrosine kinase 2 beta)
- REX1BD (required for excision 1-B domain containing)
- ATXN7L1 (ataxin 7 like 1)
- CAMK2B (calcium/calmodulin dependent protein kinase II beta)
- DAP (death associated protein)
- DCHS1 (dachsous cadherin-related 1)
- DDIT4 (DNA damage inducible transcript 4)
- CPS1-IT1 (CPS1 intronic transcript 1)
- DPM2 (dolichyl-phosphate mannosyltransferase subunit 2, regulatory)
- ABCC6 (ATP binding cassette subfamily C member 6)
- FLNA (filamin A)
- EZH1 (enhancer of zeste 1 polycomb repressive complex 2 subunit)
- GHITM (growth hormone inducible transmembrane protein)
- ARFIP1 (ARF interacting protein 1)
- CD74 (CD74 molecule)
- CSHL1 (chorionic somatomammotropin hormone like 1)
- PPARG (peroxisome proliferator activated receptor gamma)
- AMDHD2 (amidohydrolase domain containing 2)
- GSTZ1 (glutathione S-transferase zeta 1)
- CD8B (CD8 subunit beta)
- CASP1 (caspase 1)
- PLS1 (plastin 1)
- TRAPPC6A (trafficking protein particle complex subunit 6A)
- H2AZ1 (H2A.Z variant histone 1)
- TRAPPC11 (trafficking protein particle complex subunit 11)
- FRMD8 (FERM domain containing 8)
- ZWILCH (zwilch kinetochore protein)
- BACE2 (beta-secretase 2)
- ITPR1 (inositol 1,4,5-trisphosphate receptor type 1)
- INVS (inversin)
- RENBP (renin binding protein)
- MNAT1 (MNAT1 component of CDK activating kinase)
- CA12 (carbonic anhydrase 12)
- C5 (complement C5)
- CCDC144A (coiled-coil domain containing 144A)
- USP14 (ubiquitin specific peptidase 14)
- PRB1 (proline rich protein BstNI subfamily 1)
- HEXA (hexosaminidase subunit alpha)
- FRZB (frizzled related protein)
- APBB2 (amyloid beta precursor protein binding family B member 2)
- ARID5B (AT-rich interaction domain 5B)
- ATF7IP (activating transcription factor 7 interacting protein)
- S100A13 (S100 calcium binding protein A13)
- PAK6 (p21 (RAC1) activated kinase 6)
- PUDP (pseudouridine 5'-phosphatase)
- DDB2 (damage specific DNA binding protein 2)
- ME2 (malic enzyme 2)
- CFH (complement factor H)
- GPR161 (G protein-coupled receptor 161)

Down-regulated or lower (70):
INPP5B, NPM1, HLA-DRA, TCP10L, PPWD1, DOP1A, PSMG1, CARD8, HSPA1A, FXYD7, ERN1, MVB12B, RRP1B, CTNNA1, KIF18B, BEX4, HTR3A, IREB2, LHX1, RBM6, KERA, SPICE1, CRK, KRT31, GRID2,
AKT1, ICAM3, REEP4, NPR2, PATJ, PPCDC, SIGLEC8, UBR5, ZNF148, IFRD1, CDKN2D, FOLR3, TCEA2, CPOX, ANKRD34C, ASS1, IL22RA1, GALR2, ANXA2P3, SMNDC1, GM2A, TNIP1, GSK3A, SHB, MTERF3,
C2orf68, WASHC3, KANSL1L, RPAP1, ZNF821, KCND3, INE1, ARSD, CD164, PKLR, NPEPL1, PTMA, ERVMER34-1, METTL4, ENPP4, PLEKHH3, NOC2L, FGFR3, SPAG7, SASH3

Gene list: CPC020 VCAP 6H-aminolevulinic acid-10.0
